# LJP009 HA1E 24H-SYK-inhibitor-3.33

Organism: Homo sapiens
Source: Enrichr library LINCS L1000 Chem Pert
Set type: genes differentially expressed after treatment with a drug or compound
Resource: https://clue.io/

Up-regulated or higher (33):
- ABCC3 (ATP binding cassette subfamily C member 3)
- AHNAK2 (AHNAK nucleoprotein 2)
- BEX3 (brain expressed X-linked 3)
- C1RL (complement C1r subcomponent like)
- CAMK2N1 (calcium/calmodulin dependent protein kinase II inhibitor 1)
- CAMLG (calcium modulating ligand)
- CXADR (CXADR cell adhesion molecule)
- FOXG1 (forkhead box G1)
- GAA (alpha glucosidase)
- GNB5 (G protein subunit beta 5)
- HLA-DPA1 (major histocompatibility complex, class II, DP alpha 1)
- HLA-DPB1 (major histocompatibility complex, class II, DP beta 1)
- HLA-DRA (major histocompatibility complex, class II, DR alpha)
- HLA-DRB1 (major histocompatibility complex, class II, DR beta 1)
- HOXA10 (homeobox A10)
- HOXA5 (homeobox A5)
- HOXB6 (homeobox B6)
- ID1 (inhibitor of DNA binding 1)
- ITGA3 (integrin subunit alpha 3)
- MANSC1 (MANSC domain containing 1)
- MAP4K4 (mitogen-activated protein kinase kinase kinase kinase 4)
- OLFML2A (olfactomedin like 2A)
- P4HTM (prolyl 4-hydroxylase, transmembrane)
- PBX1 (PBX homeobox 1)
- PCGF2 (polycomb group ring finger 2)
- PLSCR3 (phospholipid scramblase 3)
- RPL39L (ribosomal protein L39 like)
- SELENOP (selenoprotein P)
- TM9SF3 (transmembrane 9 superfamily member 3)
- TNS3 (tensin 3)
- VNN1 (vanin 1)
- WASF3 (WASP family member 3)
- XIST (X inactive specific transcript)

Down-regulated or lower (99):
LMCD1, PPP1R1A, EIF5, FERMT2, IER3, FABP5, CD58, ENC1, TPM1, PDLIM3, CA12, S100A9, S100A8, PLPP3, KRT15, APOD, CNN1, ME1, BTG1, LXN, NFKBIA, PCOLCE2, TSPAN7, CXCL8, SPRR1A,
KRT5, BZW2, AQP3, INHBA, ALDH1A3, GALNT3, MYH11, HILPDA, UCP2, IGF1R, IGFBP5, DDX3Y, RGS4, IGFBP3, LTF, SERPINE1, DPYSL2, CAV1, CD200, LCN2, DLK1, TNIP1, AK4, SCGB2A2, GSN,
ACKR3, CSRP1, TFF1, TACSTD2, OLFM4, TSPAN13, G0S2, S100P, SPRR1B, TCF4, MTF2, AQP1, RHOBTB3, GBE1, AZGP1, IDH2, HYOU1, ENOSF1, HSPB7, SERPINF1, PLA2G2A, ACTG2, COL6A2, STK17A, ACTC1,
RBP1, DACT1, TMEM47, SERPINE2, IDI1, CFD, CXCL1, MFAP4, SMURF2, SRGN, ITM2A, LOXL1, CDH2, PTHLH, JCHAIN, HAPLN1, RCAN1, CTSZ, HMGCS1, MYL9, KIT, CXCL12, TFF3, STC1
